Organism: Homo sapiens
Source: Enrichr library LINCS L1000 Chem Pert
Set type: genes differentially expressed after treatment with a drug or compound
Resource: https://clue.io/

Up-regulated or higher (100):
CFH PPFIBP1 ABCA5 FBXL12 ADCYAP1 DLEC1 RREB1 CLDN7 CLCNKB PATJ ATOSB LOC145678 ATP2C1 PGRMC1 SYNRG CLN8 CEP72 MNAT1 TCF12 TRIM13 NOS3 ACTG1 DTNA ASRGL1 HUNK
SLC5A6 MAGOHB NAP1L1 JUN ITGA2B LHCGR SOX11 ANKRD26 IDS HNRNPA3 NPBWR2 CPN2 NR0B2 ATP5F1D NQO2 CCR9 DMP1 GABRB3 NPHP4 AQP1 KCND3 SRC INO80B HAVCR1 COCH
KCNA2 CCDC59 IL16 WNT7A ATP2B1 ADH5 CCL25 WSB2 YIPF1 NPEPL1 SERPINB13 TM4SF1 AFF1 ARHGEF18 ASB4 PLXDC1 CARMIL1 C11orf71 UTP14A HIGD2A SHTN1 KIF2C HLF GULP1 PKLR
PRCP GRM8 DPM2 OAT CAPN10 NOP14-AS1 ALG8 REEP4 BAX ESR1 C1orf35 DDX28 PIGF HIGD1B COPS7B SPIDR ATXN10 RPA1 PHKB POU3F2 PPP1R14B PRX EIF1AX ARHGEF3 IFNA2

Down-regulated or lower (39):
ACAA1, ADCY2, ADGRB3, ALDH3B1, AMZ2, APOA1, APPBP2, ASGR2, ASH1L, ATXN7L1, BAIAP3, BCKDHB, CD320, CD86, CD8A, CHD3, COG7, COX5A, CXCR1, DNAH3, DSP, EED, EGFR, ELK4, EMC8,
ERN1, GATA2, GFPT1, GNAS, HADHA, HHLA1, HNRNPH2, NGRN, PHGDH, PTPN6, RECK, SESN1, TUBB6, ZNF10

Set: CPC018 A549 6H-imd 0354-10.0
